Freshly Isolated Germinal Center GSE128710 3
Mus musculus, Enrichr library RNAseq Automatic GEO Signatures Mouse

Study: GSE128710
Set type: genes differentially expressed between conditions of a GEO RNA-seq study

Up-regulated or higher (250):
4930579G24Rik, Acot7, Ada, Adk, Aicda, Anp32b, Anp32e, Anxa2, Apobec1, Arhgef12, Asf1a, Asf1b, Asns, Atp11a, Rad54l, Aurkb, Bak1, Basp1, BC064078, Birc5, Bpgm, Brca1, Bub1, Bub1b, Cacna1h,
Carhsp1, Casp3, Ccdc88b, Ccna2, Ccnb2, Ccnd3, Ccp110, Cdc20, Cdc45, Cdc6, Cdca2, Cdca3, Cdca5, Cdca7, Cdca7l, Cdca8, Cecr2, Cenpm, Cenpn, Cenps, Cenpv, Cep55, Chaf1a, Chaf1b, Chek1,
Cisd1, Cks1b, Cks2, Clip2, Cnst, Dbf4, Dbi, Dcbld1, Dck, Dhfr, Diaph3, Dlgap5, Dnmt1, Dstn, Dtl, Dut, E2f1, E2f2, E2f8, Eaf2, Efnb1, Ehd3, Endou, Enpp1, Epn2,
Etl4, Ezh2, Fads1, Fah, Fancd2, Fas, Fdps, Fgd6, Foxm1, Fut8, Gapdh, Gcsam, Glrx3, Glul, Gm13237, Gmnn, Gng12, Gpsm2, H1f0, H1f10, H2ax, H2az1, Havcr1, Hbb-bs, Helq,
Hmces, Hmgb2, Hmgb3, Hpse, Ighg1, Igkc, Igkv2-137, Igkv5-45, Incenp, Itpa, Jchain, Kif11, Kif20a, Kif23, Klhl6, Knstrn, Kntc1, Kpnb1, Lck, Lig1, Lipc, Lmnb1, Lmo4, Lmo7, Lpp,
Mad2l1, Maged1, Mcm2, Mcm3, Mcm4, Mcm5, Mcm6, Mcm7, Mef2b, Mki67, Mms22l, Mns1, Mrpl18, Mrpl42, Mrpl49, Mtf2, Mthfd2, Mtmr14, Mybl2, Naa40, Nasp, Ncapd2, Ncapg2, Ncaph, Ndc1,
Ndc80, Neil1, Nek2, Net1, Nlrx1, Nmral1, Nsd2, Nt5e, Ntng2, Nuggc, Nup62, Nusap1, Optn, Oxct1, Pafah1b3, Paics, Parm1, Parp8, Pask, Pclaf, Pcna, Pdk3, Pdzd2, Phf19, Pitpnc1,
Pla2g12a, Plxnb2, Pnn, Pola1, Pola2, Pole, Polr2g, Ppp4r2, Prim1, Prim2, Prr11, Psat1, Pttg1, Racgap1, Ran, Rangap1, Rassf6, Rcc1, Reln, Rfc3, Rfc4, Rfc5, Rfwd3, Rgs10, Rgs13,
Rpap3, Rrm1, Rrm2, S1pr2, Sae1, Scimp, Selenoh, Selenop, Sh2b2, Sh3bgrl2, Ska1, Slbp, Rfc1, Slc7a5, Smarca4, Smco4, Spag5, Spc24, Sqle, Ssbp3, Stau2, Stmn1, Suv39h1, Tacc3, Tcf19,
Tfdp1, Ticrr, Timeless, Tipin, Tmem131, Tmem14c, Tmpo, Top1, Top2a, Tpi1, Tpx2, Tuba1b, Tubb5, Tubg1, Txn1, Tyms, Ube2c, Ubr7, Uchl3, Uhrf1, Ulbp1, Vdac3, Xrcc1, Rad51, Zdhhc6

Down-regulated or lower (250):
Ubl3 Acvr1b B3gnt7 Gm14584 Crebl2 Il9r Tk2 Tpst2 Irf4 Zbtb10 Pkib Fry Arhgef18 Map3k1 Klf7 Zfp691 Fgd3 Gpr183 Aff1 Sptbn1 Kmt2c Cacna1i Gimap6 Nrbp1 Kdm5b
Iglv3 Cobll1 Aff3 Rnf167 Pml Ttc28 Rsu1 Dclk2 Gimap8 Kdm5d Ssh2 Lpcat1 Tbc1d5 Irs2 St3gal1 Notch2 Nr4a1 Capg Cacna1e Dennd5a Helz2 Bcl2 Sdc4 Cd38 Ube2d1
Ski Zmynd11 Ctps2 Hexim1 Tlr9 Ndst1 Cr2 Zfp831 Rogdi Dennd4b Zbtb18 Rnf144a Dnajb5 Dip2b Fbxl20 Srrm2 Treml2 Ighd Vps37b Hhex Peak1 Tob2 Ptger4 Pde4d Gucd1
Grap2 Mfhas1 Abcg1 Bcl9 Heg1 Patj Cmah Fgd2 Bicral Scd1 L3mbtl3 Themis2 Cd274 Dhtkd1 Dpp4 Snx9 AB124611 Carmil1 Itga4 Cyb561a3 Cemip2 Zfp318 Pkd1 Ssh1 Cnr2
Rhbdf2 Socs5 Iqsec1 Fam169b Cnn3 Pde2a Galnt11 Sub1 Etv3 Arap2 Lmo2 Itpr1 Malt1 Akt3 Ccr6 Myl12b Pdia4 Lgals8 Klf4 Lbh Shisa5 Fam43a Coq8a Satb1 Hs3st1
Tcp11l2 Add3 Ifngr2 Smarca2 Unc93b1 Sdhaf1 Gimap5 Rab5b Myc Hivep1 Ppm1l Pecam1 Stk10 Man1a Tmod3 Chd2 Dnmt3a Ostf1 Lrrk2 Crem Gimap4 Setd1b Arhgef11 Iglc2 Ly6d
Tgif2 Ier5l Exoc6b Stac2 Ackr3 Lrba Setbp1 Chst15 Dusp16 Tmcc3 Klf13 Btg2 S1pr1 Nfatc2 Slc10a3 Slc44a2 Tgfbr2 Serpina3g Litaf Rreb1 Arhgef3 Ahdc1 Cd55 H2-K2 Cyp4f18
Snn Foxp1 Lats2 Filip1l Rasgef1b Sh2d3c Il10rb Dgka Bank1 Tfam Gvin2 Serpini1 B4galnt1 Serpinb1a Ift140 Gdf11 Ehd1 4930523C07Rik Sema5a Hes1 Spata13 Rilpl2 Adam19 Bcl11a Irak2
Atp10d Trp53inp2 Rassf5 Zbtb7b Dock10 Kmt2e B4galt5 Macir Abca1 Pik3r4 Mideas Cdkn1b Sgms1 Ccr7 Rigi Rnf130 Otud7b Nedd9 Glcci1 Gpr132 Cytip Sbk1 Rap1gds1 Ripor2 Ptpn14
Maml2 Birc3 Sh3bp2 Afap1 Plbd1 P2ry10 Rabac1 Cd2 9930111J21Rik1 Kdm6b Ifnar1 Prkce Chd7 B3gnt5 Tsc22d1 Slc2a3 Mgat4a Phf21a Ctss Csnk1g3 Scml4 B2m Ralgps2 Rnf145 Zfp652
